Gene set: Mapping Allelome Tissue-Specific Allelic GSE75957 39
Species: Mus musculus
Database: Enrichr library RNAseq Automatic GEO Signatures Mouse
Study: GSE75957
Set type: genes differentially expressed between conditions of a GEO RNA-seq study

Up-regulated or higher (250):
Gsn, Ca13, Ccn1, Creb5, Lcn2, Col17a1, Nlrc5, Sox4, Kif1a, Tph1, Trps1, Emilin2, Sema3c, Dpysl2, Tenm2, Col8a1, Stc1, Mt1, Mmp2, Ly6a, Il4ra, Mfsd6, Tnfaip3, Smad3, Ptprg,
Fos, Osmr, Bcl2l11, Fat1, Id4, Rhoq, Zfp36l1, Sele, Serping1, Nfia, Nfkb2, Gprc5b, Abca8a, Relb, Prss23, Cemip2, C1ra, Grip2, Axl, Arid5a, Plce1, Cebpd, Medag, Antxr1, Thbs1,
Timp1, Anpep, Osr1, Dpt, Rspo1, Mapkapk3, Met, Stx11, H2-Eb1, Igfbp6, Rnf213, Map2, Col6a1, Lyz2, Gm12338, Egr1, B2m, Csf2rb2, Irx1, Ier5, Lama2, Tnxb, C4b, Mcpt4, Tgif1,
Fcgbp, Gem, H2-Q10, Lif, Nfkbia, Lama3, Rnase4, Ltbp1, Matn2, Irf1, Col15a1, Reln, Crispld2, Irx5, Runx1, Serpina3n, Birc3, Cask, Spon1, Pde4b, Phlda1, Itga2, Galnt15, Col5a3, Csf1,
Sulf1, Csn1s1, Htra3, Shank2, Sik1, Col4a5, Mmp19, Synpo2, Socs3, Hdc, Sorl1, Itpkc, Nr4a1, Lmo4, Steap4, Nf1, Col3a1, Glycam1, Nrg1, Pdzrn3, Col6a2, Zfp827, Mafb, Igfbp3, Tlr2,
Col7a1, Wls, Loxl1, Flnc, Adamts1, Ephb2, Sirpa, Nfix, Ttn, Rin2, Jag1, Clu, Rarg, Cd24a, Serpinf1, Zfp36, Igha, Cd44, Cxcl16, Mt2, Cacna1g, Nr1d1, Aqp1, Bcl3, C1s1,
Scara3, Cxcl1, Map3k20, Stat5a, Thbs2, Icam1, Nfkb1, Ccdc80, Abtb2, Irs1, Cd74, Clmn, Mex3a, Nfib, Sh3pxd2b, Dpep1, Pla1a, Mfap5, Olfml2b, Cacna2d1, Timp2, Col4a6, Tpbg, Mtrnr2l7, Emp1,
Clca3a2, Clec2d, Ocln, Tnf, H2-Aa, Plscr1, Vdr, Cma1, Rnf130, Hspa1a, Cldn3, C3, Egln3, Eno2, Vcam1, Areg, Dusp1, Mast4, Erbb3, Ltbp4, Spry2, Celsr2, Zhx2, Tnfrsf11a, Sntb2,
Slfn5, Jam2, Col14a1, Cytip, Cfap53, Clec3b, Hspa1b, Igfbp5, Htra1, Ehf, Csn3, Ctsk, Irx2, Pi16, Fbn1, Fzd1, Rnd1, Lhfpl2, Fbln2, Gas7, Ccn2, Gbp2, Junb, Rgs16, H2-Q4,
Timp3, B4galnt1, Btg1, Tbc1d2b, Ccdc107, Ier3, Col5a2, Slit3, Dennd11, Has1, Ctsc, Adamts2, Jun, Aff1, Cd248, Itga8, Gja1, Evc, Tpsb2, Pak1, Wfdc18, Prlr, Cxadr, Lratd2, Irf6

Down-regulated or lower (250):
Rnf128, Trim71, Zdbf2, Serpine2, Ttc7b, Ldhb, Unc5b, Morc4, Tubb4a, Fam236f, Slc35f2, Adcy7, Fstl3, Palm, Ghrh, Arid3b, Mest, Pabir2, Fthl17a, Abhd6, Fabp3, Gm17067, Fscn1, Rpl36a-ps2, Tfeb,
Acadm, Vstm4, Rap2c, Ppp2r2c, Stard8, Klf8, Ripply1, Pramel13, Slco4a1, Abcd4, Slc40a1, Adra2b, Inf2, Mta3, Hbb-bt, Hba-a1, Slc30a2, Gm5133, Afap1l2, Tex19.1, Gm6325, Brms1l, Gm11410, Pde10a, Ldoc1,
Eps8l2, Ca4, Xlr3a, Psd4, Natd1, Llgl2, Csf1r, Slc16a12, Kdm1b, AU015836, Fndc3c1, RP23-325D10.3, Pdlim2, Gba2, Parm1, Tfpi, Maged2, Maoa, Trim6, Tmem106a, Exoc3l4, Magea9, Gm2a, Serpinb6b, Lgals9,
Ing1, Rhox12, Klhl13, Ctsj, Gm11407, Dmrtc1b, Arid3a, Serpinb9h, Serpinb9e, Igf2, Tro, Hba-x, Cldn6, Abhd3, Septin5, Gm9794, Mov10, Caskin1, Ctsa, Gm13341, Hic2, Fbxl19, Bex1, Slc9a6, Myl4,
Slc6a2, Plekhh1, Sin3b, Snx9, 9930012K11Rik, Dusp9, Tacc2, Serpinb9c, Abcb1a, Rpl10, Pdzk1, Limk2, Slc38a1, Foxo4, Pstpip1, Ralgps1, Gm13340, Slc22a3, Rbms2, Arhgef6, Magec2, Ppfibp2, Trpv2, Gm10288, Fignl2,
Xlr4b, Gm15542, Zfp36l3, Las1l, Slc4a2, Dynll2, Golm1, Apobr, Dlx3, Tfrc, Slc34a2, Aqp8, Rps2, Epop, Dlg5, Cmtm4, Lepr, Dab1, Zfp667, Abcb1b, Gm13456, Nos2, Serpinb9f, Cbx7, Tdrp,
Pdia5, Dcaf12l1, Bkgd, Tmem150a, Ube2o, Gm15427, Amot, Tmem125, Serpinb9d, Nrk, Zwint, Tmem94, Rps6ka6, Rhox6, Slc16a9, Hand1, Rnd2, Xlr3c, Gm6863, Gcgr, Dsc2, Diras2, Sct, Slc16a3, Ankrd35,
Ca2, Plbd1, Bend4, Tceanc, Prl3b1, Gm27179, Sh3tc1, Ripor1, Parvb, Rps4l, Gata2, Slc38a7, Jade3, Folr1, Slc13a4, Phactr1, Cdkn1c, C2cd2, Scamp5, Ctsq, Slc30a1, B3gnt7, Nup62cl, Stra6, Vnn1,
Prl2b1, Liph, Xlr5a, Septin4, Gcm1, Mfsd2a, Pparg, Gga2, Fbxo21, Tmem37, Sesn1, Tead4, Arhgef1, Lgalsl, Gpr137b, Rhox9, Ing4, Synb, Hmgn5, Dock5, Tead3, Frmpd1, Sfmbt2, E2f8, Serpinb9g,
Peg10, Plac1, Slc38a4, Hbb-bs, Ate1, Ass1, Serpinb9b, Cds1, Brd3, Hbb-y, Cts6, Bahd1, Phf13, Arf2, Epas1, Bicdl1, Tpcn1, Slc45a4, Bcar3, Jade1, Htatsf1, Ctsr, Pik3r3, Optn, Gjb2
